# 9hr tolbutamide

Organism: Rattus norvegicus
Source: Enrichr library TG GATES 2020
Set type: genes differentially expressed in rat or human cells and tissues after a compound
Resource: https://toxico.nibiohn.go.jp/english/

Genes (218):
Abcb1a, Acaca, Acacb, Acer2, Acly, Acmsd, Acsm5, Adgrf5, Akap8l, Alas1, Aldh18a1, Aldh1a7, Amh, Angptl4, Ankrd17, Ankrd46, Anxa3, Appl2, Por, Arhgap9, Arid2, Arpp19, Arrdc3, Arrdc4, Atf7ip,
Bbs2, BCL2A1A, Bcl6b, Bptf, Capg, Caprin2, Ccdc77, Ccl6, Ccn2, Ccnd1, Ccnl2, Cct6a, Cd38, Cd5l, Cep152, Cers6, Chd7, Chrac1, Cish, Clk4, Cmklr1, Cndp2, Col18a1, Cotl1, Cpap,
Cpt1a, Crym, Cxcl1, Cyfip2, Cyp1a1, Cyp8b1, Dck, Dmac2l, Dmxl1, Drgx, Dtymk, Dync1h1, Dyrk2, Elapor1, Elovl6, Enc1, Epm2aip1, Etfrf1, F5, Fam171b, Fasn, Fcer1g, Fgf21, Fgfr1op2, Fn3k,
Foxp1, Fxyd2, Fzd1, Gadd45b, Gbp2, Gbp7, Gclc, Gfra3, Gls, Gnpnat1, Gtf3c3, Hes1, Hlcs, Hsph1, Id2, IFI211, Igf2r, Immp1l, Inhbe, Insig2, Irf7, Itgb2, Itsn2, Klf2, Klf4,
Klf9, Lcp1, Lgalsl, Lgsn, Lima1, LOC100911030, LOC100911506, LOC100912093, LOC102553917, Ly6e, Ly86, Lyz2, Mafb, Mal2, Map2k6, Mbp, Mdm2, Me1, Mertk, Mmd2, Mmgt1, Mnd1, Mpg, Mrpl50, Napsa,
Nfil3, Nmrk1, Nr0b2, Nt5e, Nufip2, Onecut2, Pabpn1, Paxbp1, Pde3b, Pgk1, Pklr, Pkp4, Pla2g12a, Pla2g4a, Plau, Plin2, Plpp3, Plxnb1, Pnisr, Pnn, Polr2f, Ppil3, Prpf4b, Psmc5, Psmd14,
Ptbp3, Ptgr1, Ptk2b, Ptpdc1, Ptprb, Rbm39, Rcan1, Reep6, Reps2, Rexo4, Rfx7, Rgs16, Rnf213, Rsad2, RT1-S3, Rtn4rl2, Setd5, Sgk1, Slc13a4, Slc1a2, Slc20a1, Slc22a25, Slc2a5, Slc35d2, Slc41a2,
Slc43a1, Slc8a1, Slfn3, Slfn5, Smim26, Snrpd3, Xdh, Sorl1, Spp1, Sptbn2, Taf13, Tcn2, Tent5c, Tex2, Tfcp2, Tgif1, Thbd, Thrb, Ticam1, Timm8a1, Timp3, Tinf2, Tlr8, Tmem218, Tmem268,
Tppp3, Tpr, Trim47, Trio, Tspan32, Ttc8, Tuba4a, Tubb2a, Ugt2b1, Usp18, Vav2, Vldlr, Wdr89, Wipf1, Wnk1, Zbtb20, Zfp207, Zfp386
